Organism: Homo sapiens
Source: Harmonizome dataset CMAP Signatures of Differentially Expressed Genes for Small Molecules
Set type: small molecule perturbation
Association: gene-small molecule associations by differential expression of gene following small molecule perturbation
Measurement: gene expression by microarray

Increased expression (99):
ABT1, ACACA, ACTN4, AGPAT3, ALG13, APOC4, ARFIP1, ARID4A, ARIH2, BCL2L14, BICRA, BMPR1A, BNIP1, BPI, CD82, CDC37, CDK12, CEACAM5, CHD1L, CIZ1, CKB, CLCN6, CR1, CS, CTNS,
DBF4, DGKD, DIP2C, DNAJC17, DRG2, EDEM3, EGLN1, ELMO2, FKTN, FPGT, GTF3C1, HNRNPH3, HRH1, HSPA4L, ITPR1, JRKL, KRIT1, LBP, LILRA2, METRN, MGAM, MON2, MRPL19, MUC5AC, MUTYH,
MYCL, MYL10, NAAA, NAT9, NDRG3, NEK7, NR4A1, NRGN, NTRK3, OGFRL1, OMG, PAOX, PAQR3, PARG, PLA2G5, PLPP1, PLS1, PODNL1, POLD4, PPP2R1B, PPP2R5C, PRPF39, PRRG4, PTP4A1, RAP1GAP,
RGS1, RNASE3, RNGTT, ROBO4, RPL35A, SETD4, SIRT1, SLC16A1, SLC38A7, STBD1, STK39, STRN3, TCF7L2, TJP2, TM2D1, TMED7, TMEM41B, TPRA1, TUBGCP3, USF2, WHR1, ZNF250, ZNF473, ZNF804A

Decreased expression (98):
ABCF3, ACO1, ACP2, ACTR8, ACVR2B, ADIPOR2, ADORA2B, ANKZF1, APH1B, ASB13, AURKB, BATF3, C6orf47, CAMTA2, CHST11, CLDN15, CRYBB2P1, CRYZL1, CSNK1G3, DGCR11, DIP2A, DOK3, DPF2, DPH2, F13A1,
FAM193B, FPGS, GALNS, GCC1, GIT1, GJD2, GMEB1, GMPPB, GTF2IRD1, GYS1, H1-4, IFI30, IGBP1, ITFG1, ITGA10, KCTD15, KIAA0753, KLHL12, LAMP5, LIMD2, LOC642236, LPCAT1, LTBR, LUC7L, MARCKSL1,
MITF, MTMR14, NEK11, NOL6, ORAI3, P2RY6, PAK1IP1, PIK3R5, PJA2, PLCG2, PLPPR3, PNPO, PPM1G, PPP1R14D, PPP6R3, PTTG3P, RAB20, RBBP5, RBM47, RPS6KA4, SATB1, SCMH1, SELENOW, SELP, SF3B2,
SIRAL2, SIRT6, SLC10A1, SLC12A7, SLC25A22, SLC39A7, SLPI, SMYD5, SP140L, SPOUT1, ST3GAL5, STAC, TESK1, TMED1, TRNAU1AP, TSSC4, WNT10B, XRCC2, YJU2B, ZBED1, ZC3H12A, ZKSCAN3, ZNF282

Set: ticlopidine-1975
